24hr coumarin
Rattus norvegicus, Enrichr library TG GATES 2020

Set type: genes differentially expressed in rat or human cells and tissues after a compound
Resource: https://toxico.nibiohn.go.jp/english/

Genes (958):
Phgdh, Adgrv1, Pik3c2g, Mybbp1a, Lsr, Tlcd1, Abcc3, Slc66a3, Ifrd2, Ncaph, Cep170, Ttc23, Slc48a1, Pnma1, Gemin4, Zfp593, Col1a2, Ptprf, Psat1, Atosa, Hspa1a, Cyp2d3, Csrp1, Lcmt1, Hnrnpll,
S100a4, Abca1, Mpdz, Spink1, Ptprd, Calcrl, Gmnn, Wdhd1, Gpn2, Pon3, Magi3, Pnkd, Nit2, Ptrh1, Nrg1, Col18a1, Ugt2b7, Atrn, Pdxkl1, Cyp51, LOC102547700, Papss2, Hps1, Saraf, Ptgr1,
Stxbp6, Sorbs3, Fdft1, Ppan, Dpys, Cdo1, Mdh1, Loxl2, Samd8, Cpsf6, Timm8a1, Trim37, Cul3, Nop2, Foxp1, Rpl18a, Ebna1bp2, Obi1, Cenpk, Aldh1b1, Rbpms, Glrx2, Lrrfip1, Coq8a, Fam89a,
Nupr2, Ddx18, Ttf2, Pi4ka, Pdia4, Uba6, Sh3bgrl, Cyp26b1, Rpa2, Polr1b, Zfp697, Txndc5, Fndc4, Nectin3, Trabd, Dhrs7, Pmvk, Ddost, Serp1, Foxn3, Fam149a, Inhba, Vps33a, Tbc1d23, Elk3, Ppp2r1b,
Palm2akap2, Cdca7, Styxl1, Abca8a, Josd2, Erbin, C10h17orf58, Myo1b, Irs3, Ackr4, Prss23, Il1rap, CBM2, Faap20, Coq8b, Ca2, Zfp367, Shkbp1, Cfl2, Nrep, Slc19a2, Rrp1b, Bbox1, Wls, L3mbtl2,
C2cd2l, Orc6, Cyb561, Apmap, Grb14, Wee1, Popdc2, Lsm8, Pradc1, Olr59, Osbpl1a, Mbtd1, Gckr, Mims2, Pgpep1, Fkbp11, Tma16, Zwilch, Mogs, Atad2, Pabpc4, Nop56, Mmp12, Sub1, Fam117b,
Cav2, Pm20d1, Rpp21, Abhd1, Acot2, Cited2, Rexo2, Mgst3, Btg1, Cyp2d4, Usp15, Cd74, Fmr1, Srsf1, Rab3ip, Prmt3, Fbln5, Slc10a1, Uhrf1, Tom1l3, Mrps18b, Ndufaf4, Slc3a2, Fabp5, C1S1,
Snx10, Myc, Ptpn21, Pcdh18, Dnajb1, Agmo, Asns, Glyctk, LOC102552343, C8h11orf52, Gpr137b, Tppp, Frzb, Zfp207, Pde4b, Pls1, Crygs, Wdr45, Mlec, Zpr1, Pole2, Trim54, Nap1l1, Irak1, Mgme1,
Mterf2, Arfrp1, Avpr1a, Xtbd1, Prmt5, Sestd1, Mettl13, Sdf2l1, Setd4, Asgr1, Ube2o, Lipc, Nol8, Ca14, Asf1b, Gpnmb, Csnk1g3, Slc17a1, Znrd2, Tamm41, Bnip3, Cenpf, Ipo4, Ppib, Asl,
Sf3b5, Stab2, Lgals3, Edem2, C4bpb, Exo1, Ormdl2, Trappc2, Csad, Ube2k, Ccdc137, Dnmt1, Lims2, Ivd, Mreg, Hycc2, Gpt2, Inhbc, Creg1, Tut4, H6pd, Atp2b2, Chek1, Pdcd4, Paxip1,
Ubqln2, Paqr9, Jagn1, Dhrs1, Creld2, Pald1, Slc16a7, Chchd6, Lgalsl, Rrm1, Zmiz2, Ppa2, LOC100912151, Lap3, Angptl3, Akr1b7, PRSS43, Gabbr1, Edil3, Sesn1, Aplp1, Gas6, Acss2, Phf20, Manf,
Anxa7, Zranb3, Wipi1, Htatip2, Hamp, Arl6ip1, Abcb11, Maob, Zfp703, Yrdc, Bcar3, Mybl1, Ndrg2, Zfp266, LOC100912202, Plpp2, Chpf2, Echdc2, Mcrip2, Kdm7a, Rbp1, Polr1e, Cul2, Entpd5, CGCT,
Abi3bp, Ca3, Cyp3a2, Slc9d1, Rnf144a, Itga7, Rab5if, Prim1, Ptrh2, Cavin3, Dnajc3, Lig3, Zeb2, Arhgap42, Lin7a, Cyp7a1, Aebp2, Eif2s3y, Zfand2a, Rdh5, Rad18, Trmt2a, Bcat2, Gpld1, Rnf125,
Rcbtb2, Ccnb1, Magt1, Slc30a10, Lgsn, Ceacam1, Slc6a13, Slc17a2, Ddx21, MCHM2, Calu, Ednrb, Ctf1, Col1a1, Lias, Adamts7, Daam1, Nucb1, Abcc9, Ccnb2, Oaf, Lypla1, Timeless, Arhgef19, Ccne1,
Id4, Gstm4, Krcc1, Mcm5, Tomm5, Gtf2h1, Pelo, Pmm2, Pak1ip1, Chaf1a, Yipf2, Rnf5, Tnfrsf11b, Eci3, B3galt4, Mal2, Cdca5l1, Eif1a, Gbp7, C1ql1, Arhgap6, Slc1a4, Lamp2, Gabpa, Maf1,
Rps6kb1, Fam3c, Igfbp3, Nr1h4, C1qtnf5, Gpatch4, Aldh1l1, Atp6v1g1, Cep76, Cyp2c13, Gjb2, Ptprs, Pex19, 2610008E11Rikl, Gclc, Dapk1, Nr3c1, Homer1, Slco1a1, Nqo1, Bckdhb, Slc22a8, Cyp2b3, Otub2, Ccno,
Rab3d, Trib3, Pnrc1, Slc13a4, Atp5if1, Cdc20, Slco1a6, Hyls1, Rrp12, Prelid3b, Ghrl, Nop58, Rap2c, Dpyd, Slc35b1, Pcna, Snrpa, Nus1, Hnrnpa3, Igf2bp3, Pld1, Hsp90b1, Tbc1d31, Akr1b15, R3hdm2,
Tmlhe, Erp44, Sult1c3, Hnrnpdl, Thrsp, E2f1, Gna14, Cebpz, LOC501038, Glyatl2, Hacd2, Fam110a, Stx17, Tent2, Cgrrf1, Jam2, Ssr1, Chd7, Ano7, Tut1, Neu2, Zdhhc7, Ssx2ip, Prkcz, Poglut1,
Reep6, Esco2, Prodh1, E2f8, Rdx, Rnf170, Plpp5, Jpt2, Timcc, RT1-CE5, Klrg1, Rab11a, Sox6, Plxna2, ALDR5, Obp3, Gsr, Pgrmc2, Tsc22d1, Cyp2j3, Cep44, Zbtb20, Extl1, Rhof, Sc5d,
Tc2n, Tmem62, Bri3bp, Nectin2, Tusc3, Cyp4v3, Gas5, Itgb5, Cd82, Plpp3, Araf, Nusap1, Acat2, Serpina3m, Tm4sf4, Marcks, Cflar, Xpnpep2, Pmm1, LOC102550606, Akr1c3l1, Slc7a11, SMS-PS, Ssr3, Pdcl1-ps1,
Nasp, Vldlr, Gucy1b2, Ubiad1, Kxd1, Mak16, Nupr1, Gstp1, Plekhb1, Tm7sf2, Tomt, Rab40b, Rangrf, Col13a1, Enpp3, Zfp68, Slc28a2, Ggct, Sult1b1, Arhgef28, Nsdhl, Bcs1l, Rad54l, Gmppb, Pdxp,
Rb1, Mcm7, Dctpp1, Ica1, Etfbkmt, Crem, Ptprm, Nxt1, Gldc, Sh3gl3, LOC102555644, Krt19, Dph3, Slc6a9, Reck, Brix1, Nampt, Gar1, Cacna1f, Uqcc5, Adh1c, Tmem184c, Slc20a1, Creld1, Tmem140,
Hmgn3, Tprn, Hars2, Atp11c, BCL2A1A, Ptprk, Ankrd13c, Eml1, P3h1, Sec11c, Slc17a3, Tnpo1, Pip4p2, Fen1, Papss1, GM10698, Ncbp1, Cdt1, Chic1, Abhd2, H1f0, Lrp2, Sdc2, Taf1d, Agpat3,
Pdia6, Gmds, Usf2, Ccdc50, Rpl7, Cisd3, Acss3, Slc30a3, Impdh2, Tcf19, Vegfb, Adtrp, Tmbim7, Ephx1, Aspg, Paip1, Mms22l, Ephb6, Filip1l, GM20498, Ces1d, Cxcl12, Cyp2j4, DYNLT1A, Ermp1,
Nudt6, Dusp19, Slc35e3, Msi2, Nfat5, Cry2, Abcd3, Cd47, Pttg1, Akr1c1, L3mbtl3, Kti12, Asf1a, Txnrd1, Zkscan3, Nacc2, Riox1, Slc6a6, Acox2, Sult1e1, Fbxo11, Tspo, Dnlz, Mtmr7, Cyfip2,
Tmem248, Inmt, Aldh5a1, Abcb1a, Ccng2, Accs, Sgcb, Pdia3, Irf6, Yipf5, Abcc2, Zwint, Exosc4, Apex1, P4hb, Eef1e1, Wdr12, Nup93, Zfp324, Mindy3, Cobll1, Acsl5, SCPRO2, Ackr3, Fads2,
Appl1, Col6a3, Slc25a13, Erp29, Topbp1, Rplp0, Pla2g12a, Ednra, Adh7, Xpot, Cd302, Isyna1, Aass, Cyp3a18, Fabp7, Cenpu, Clip2, Fggy, Anp32a, Glud1, Hsd17b10, Gls2, Nbea, Psmc3ip, Abcc4,
Mfsd12, Rhbdf1, Gulo, C11h21orf91, Nucb2, Uggt1, Dtl, Zfp639, Sel1l, Dtd1, Fgl1, Pold1, Umps, Mcm4, Npas2, Mt2, Slc17a4, Sulf2, Psmc6, Lect2, Asgr2, Arhgap12, LOC102554355, Slc13a3, Tmem258,
LOC100912002, Polr3g, Mdm2, Xiap, Fads1, Sema3c, Btbd2, Hirip3, Emcn, Sephs1, Fmo1, Elovl5, Dnajb11, Adss1, Epb41l5, Hes6, Med30, Sgk1, Aimp2, Tceal9, Trim27, Bola2, RBM12B1, Rfc4, Elof1,
Shroom1, Hlcs, Nmnat3, Cxcl13, Selenok, Odad3, F2r, GM50478, Dhcr7, Rdh14, Tmem64, Ethe1, Rig1, Slc22a30, Mcm3, Exph5, Parva, Trmt6, Atl3, Glcci1, Ablim1, Dscc1, Ccl26, Hscb, Miox,
Ptgfrn, Cnot6l, Rdh11, Ssr2, Chpt1, Sox4, Rgl1, Lsm10, Tm2d3, Stard13, Kdm5b, Lin9, Gdf11, Wdr43, Cfh, Vezf1, Nup85, St6gal1, Wwc3, Bmf, Pals2, Slc10a2, Il1r1, Lrp1, Pck2,
Nans, Cpq, Tnfrsf12a, Mios, Hdlbp, Slc34a2, Dck, Ubr7, Carhsp1, Slc25a24, Hspa5, Trpc2, Ostn, Gclm, Selenop, Cyp1a2, Olfml1, Pold2, Etl4, Ppp2r2a, Glt8d1, Cyb5b, Srxn1, Sectm1b, Ppia,
Tbl2, Slc22a7, Pabpc1l2a, Eif5b, Riok3, Igfals, Tmem120a, Lysmd2, Nup35, LOC102554026, Hao1, Sclt1, Rfc5, Hsdl2, Kif23, Tnfrsf9, Btg3, Map4k3, Fbxo30, Selenow, Pex3, Cfhr4, Pla2g6, Tkfc, Uck2,
Slc30a4, Sos2, Pros1, Txn1, Hsd17b12, GM11575, Rbm34, Hsd17b7, Sgpl1, Rcan1, Omd, Cryl1, Nipal2, Asap2, H2az1, Ccne2, Acsl1, Acox3, Nr1d2, Zfp958l1, Thoc5, Zfp213, Mcm6, Ttc36, Clcn5,
Dixdc1, Zfp275, Slco2a1, Coq10a, Nt5e, Otud6b, Stac3, Ctps1, Ugdh, Preb, Cyp2c22, Cyp4a1, Timm10b, Pygl, Slc25a23, Ptprb, Anp32b, Akr7a3, Atxn1l, Hint2, Nr1i3, Pdgfrb, Gnl3, Thnsl1, Lhpp,
Dlgap1, Smpdl3b, Nolc1, Bphl, Aen, Mup4l1, Eri2, Odr4, Acmsd, Kynu, Gsta3, Tnrc6b, Cgref1, Ube2h, Bmp5, St7l, Ugt2b1, Rrs1, Tm7sf3, Cnpl, Hagh, Dtnb, Rarb, Hao2, Gins4,
Slc25a39, Pfkfb1, Tm9sf3, Psma7, Gins1, Ehbp1, Akr1c3, Fga, Tob2, Tardbp, Tle1, Cdc45, Gde1, Tmem87b, Hmgcr, Polr1f, Sez6, Rbfa, LOC102551473, Calr, Cth, Cdkn3, Acsl3, Sec61a1, Idi1,
Gpr19, Hgd, Mafg, Tsr1, Otc, Slco1a4, Hyou1, Suox, Ikbip, Dap, Cdv3, Nr0b2, Mgst2, Ero1b, Nup43, St8sia3, Slc35c1, Stab1, Donson, Cetn2, Slco1b2, Dab1, Ifnar1, Tmed3, Usp14,
Ube2c, Tinf2, Hm13, Ipo5, Tmed9, Serpina6, Tmem41a
